Silenced gene: TNFRSF8
Species: Homo sapiens
Database: CM4AI KOLF21J CRISPRi Gene Perturbation Atlas, Harmonizome

Up-regulated genes (281):
CSNK1G1, BTLA, SCGB1A1, EFHC2, TLDC2, HEYL, FNDC8, CCNI2, CTSO, PLCD3, PPP1R3C, ARSI, HLA-DPB1, CFB, TAS2R50, NOXRED1, OVGP1, TRIM58, NCCRP1, C13orf42, UTS2R, CALCA, TTC29, KRT19, H3C14,
GRAP, CTF1, STRC, PCMTD2, DCLK2, FGR, LRRTM3, VSIR, PGLYRP1, VSIG1, ACTR3C, PROX2, UBE2L5, TCEANC, TNS4, NRROS, CHMP2A, DDX4, PHACTR2, PNPLA5, LYZ, EFCAB12, PIWIL3, ASB2, CD86,
FIBIN, SPDYC, MMP28, B3GALT2, SCX, CCDC62, PADI4, MYL11, MCC, ZDHHC9, C3orf49, PTGDS, GH2, M6PR, FBLIM1, NEB, LRRC56, DCST1, KIAA2013, RAB34, LPO, HTR6, C11orf42, SERPINE1, SPACDR,
GCNT3, ST6GALNAC2, SAP25, DMTN, KLK4, BNC1, TBC1D3L, ACTA2, TEX11, DDX31, TNFSF4, SERPINE3, RFPL1, CORIN, ARHGDIB, PAG1, KRT86, NGFR, SRSF10, CIMAP2, TMPRSS6, IL12A, INKA1, NEK9, EFHB,
OR52N4, VPS41, NAA11, ZSCAN4, ENDOU, MAP1S, PCP4, SPMIP5, SPMAP1, ITGA10, ADAM7, PLCE1, SIX1, XYLT1, SCT, BTBD16, MPP4, C16orf86, KCNK7, B3GNT4, ZBED6, MROH6, MTHFSD, AURKC, CYP2B6,
CITED1, BRINP3, PRDM1, P4HB, EPN3, TOPAZ1, CA9, MAEL, DHFR2, TPPP2, HLA-DOB, GALNT9, MRPS10, TRIM63, CCDC127, PEX5L, GPER1, AKAP5, HCK, TRPM2, CCDC158, PRAM1, IL6, TMEM217, PRKCB,
LRRC61, PXT1, MYLK2, DAP3, NT5C1B, RDH16, HABP4, C7orf57, ZNF468, MTRR, RPS19, FBXO47, OR56A1, BATF2, CPTP, EMP1, LTF, KLRD1, FGF21, ADGRG3, ACOT7, LOC107986837, PRB3, PCDHA7, OCA2,
PNLIPRP1, PTCD1, LCN10, TMEM179, ZKSCAN5, PTPN22, SOX21, ANPEP, ACLY, GALR1, KCNJ8, VWA3A, RPUSD1, MRPL58, POPDC2, SLC22A24, GLRA3, FXYD3, SERPINB8, RHOJ, CYP4A11, MC1R, KRT77, UQCRH, EML2,
FOXJ1, DOK2, ACTL10, RRP7A, SHISA8, HEPN1, VWCE, SERPINA11, STAB1, CLDN34, PKD1L1, HSD17B3, RIPPLY2, GPR37L1, PSTPIP1, ABHD1, CDC23, KCNK15, ADRA2A, MTUS1, PSTK, TMT1B, PANO1, LRRC72, SPRR2G,
TIGD3, H2BC21, SLC35D3, EPAS1, ZZEF1, TBX6, CFAP157, FOSB, RTN4RL1, TRIM17, PEBP4, SLC4A9, PMP2, BIK, CFAP107, CLK4, TMEM176A, RAMACL, PROB1, NECAB2, SLC11A1, ISL2, TNFRSF13B, SLC38A8, RFPL2,
DEPP1, PLAAT2, SPATC1, ACTG1, ENDOG, PPME1, C2CD4A, GPR160, CCDC27, SMKR1, EHD3, GIPC3, SEPTIN14, FICD, RPLP1, HIPK4, PWWP3B, CD177, C1orf87, SPINK9, TMEM150B, NR1I3, SRRM5, PENK, CBFA2T3,
NBPF8, MAGEA4, KCNMB1, PCDHB3, HIGD2B, ARGFX
